Gene set: ACVR1 knockdown 96h PC3
Species: Homo sapiens
Database: Enrichr library L1000 Kinase and GPCR Perturbations
Set type: genes differentially expressed after knockdown, knockout, mutation or overexpression of the named gene
Resource: https://clue.io/

Up-regulated or higher (300):
DGKB, PRKN, TMA7, HCG4, PRO2964, CEP76, RPL24, ZNF10, CEP97, SFRP5, RSPH14, DLEC1, ZNF214, GZMM, CCDC40, ZNF184, EP400, MLST8, MCCC2, CREBZF, BIN1, DNAAF2, FIBP, UTY, ARHGDIG,
ARMCX5, VPS53, DYRK1B, EMSY, FDFT1, CBX2, GEMIN8, BAZ1B, ZFP2, RASSF8, TAS2R7, SNAPC3, RRN3P1, YPEL1, KPNA2, HOXA2, RFX1, SLC22A11, KCNH1, CEP295, DPM3, CDK8, KDELR1, ZNF223, NOX5,
SNX24, DNAJC1, NOS1AP, R3HDM2, PPFIA2, SBNO1, HSPB2, ALKBH4, VRK1, THNSL2, DOP1A, TRIM52, ERC2, ZNF208, NELFA, SHQ1, ATG2B, SPATA2L, ASIC3, SYNRG, MSC, CEP104, RPS24, FOXJ2, PITPNM1,
PDK3, DLG2, POLR3B, PRRC2B, CILK1, NAP1L1, SKI, STAM2, SCN1A, TNPO2, PPIL2, IGF2BP2, CBLB, ADARB2, RPS27A, SPINT1, PDCL, SPOCK3, RYR2, PDGFA, HDAC6, MCF2, TAL1, CCDC92, CCDC57,
RALGDS, PURG, AFF3, FOXO3, NDST1, TGM2, KDM5A, ZNF155, CDC14A, CNOT6, EIF4G3, ZNF140, HMGN1, CYP39A1, OTUD4, ZNF480, MSRB1, BCAS4, MAPK9, SIPA1L1, GSTCD, TBX2, BMPR1B, NEUROD2, DOP1B,
KIAA0319, COX7C, NPC2, CTAGE9, KCNA6, KIF1A, PLEKHB1, GPR135, SAP18, COX15, CYSLTR1, MORF4L1, ARHGEF26, RAB40A, IER2, BFSP1, AKAP6, CELA2A, AAK1, MTF2, SLCO5A1, EEF1A1, GABARAPL1, NDUFA10, HOXD12,
LINC00115, TNNI2, RFX7, GPNMB, TTC31, DENND2A, CSAD, ACOX1, UBC, NUDT13, GDI2, BAG4, PIERCE1, SSBP2, CDS1, LGALS3BP, STEEP1, SLC30A9, DCAKD, RBM26, CCDC30, LAMA4, WIPF2, WDTC1, ABHD6,
RPS20, GRM7, ZNF334, ZNF142, MARCHF3, HYAL1, RAD21L1, PPP1R12A, HTT, PAK1, RPS13, PCK2, CAMK1G, CEACAM1, NSD1, ZNF749, ZNF329, FAM120C, ZNF440, UNC5C, IP6K2, C12orf43, EPB41L4A-DT, RPL37, GEMIN2,
PARVB, WDR48, ABL1, ALDH4A1, FAM193A, CHRNA1, WDR18, SLC2A4, BAHCC1, TFE3, ZNF446, KCNK12, RPS14P3, CYBC1, GSTZ1, SPP1, ADTRP, CC2D2B, GMPPB, ATPAF2, CAMK2A, INPPL1, HMG20B, GNAT3, MYEF2,
PSMA6, KIAA0087, EBLN2, GPN2, SPTBN1, GRAMD4, KCTD17, EED, RPL23A, KCNMB3, ING2, HNRNPH3, DBT, CDK16, FST, PARP3, PLA2R1, FAAH, YLPM1, ZNF549, TMEM258, FAF2, SP110, PSME1, DDIT4,
JPH2, ZNF84, FBXO41, SPTBN2, COQ8B, PRKCB, H2BC7, MTMR11, KCNJ4, LPCAT1, TSR2, SARDH, IFT74, DDO, TIMM10, SLC6A7, LONRF3, DLG4, ETV3, TPSG1, PCDHA10, GNL2, POU2F2, ZSCAN18, PTPRR,
CHRNB1, RBM4, AFAP1, GPR85, KRTAP4-7, FYCO1, GHR, NPAS2, SRGAP2, SNTG2, BTBD8, LOC729164, ASB1, EAPP, VPS35L, ALDH6A1, ARHGEF38, SRD5A3, GSPT1, SORCS3, MAPK8IP1, TMEM165, BRAF, NBR1, TCF25

Down-regulated or lower (300):
ABCG4 ABT1 ACTR2 ADAM18 ADAM30 ADAM3A ADAMTS12 ADAMTSL2 ADGB ADGRD2 ADORA1 AIPL1 AMDHD2 ANGEL1 ANKLE2 ANXA2P1 API5 ARPP19 ARSD ASF1A ATG10 ATN1 ATP6V0A2 ATXN3L AVPR1B
BIRC3 BLVRA BPESC1 BRSK2 BTC C13ORF41 C2orf72 C5AR2 CA6 CASP10 CBL CC2D1A CCHCR1 CCL11 CD180 CDKL5 CENPM CEP57 CHD2 CHMP5 CHODL CIITA CLCA3P CLK2 CNGB1
COX10 CRACDL CRADD CRHR2 CTLA4 CYFIP1 CYLC1 CYLC2 CYSLTR2 DAGLA DAP3 DCUN1D2 DDOST DHRS7 DLX4 DMC1 DNM2 DTWD1 DVL3 ECD EIF2B4 EMILIN2 ENOPH1 ERCC1 ERCC6L
EXOSC1 EXTL3 FBXW10B FCRL2 FETUB FFAR3 FGF23 FGF5 FOLR2 FOXN3-AS2 FRK FSHR FUZ GALNT8 GARNL3 GLOD4 GMPR2 GNAI3 GNMT GOLGA6A GPRC5D GRIK3 GRM6 GSG1 GYS2
H3C12 HAUS5 HCG4B HECW1 HPRT1 HPS1 HRH4 IARS2 IFNA10 IFNA5 IGFBP4 IHH IL12RB1 IL17A IL25 INPP5J INSRR INTS14 IQCB1 ITGAE ITGB7 JMJD7 KCNA10 KCNB2 KCNC4
KCNH6 KIF20A KIR3DS1 KLHL22 KRT83 LAIR1 LAX1 LDAH LETM1 LGALS13 LIMD1 LINC00837 LOC100127886 LOC100129648 LRP10 LRP5 LRRC2 LYZL6 MAP2K7 MAPK11 MC3R MDFI MGAT3 MGC2889 MIP
MIR622 MISP MLXIP MMP14 MRPL46 MRPS16 MRTO4 MS4A5 MSH4 MSI1 MTERF4 MTMR8 MTOR MYBBP1A N4BP2L2-IT2 NCR1 NLRP1 NMI NOL6 NOP56 NPHS1 NPY4R NR2E3 NT5DC2 NT5DC3
NUP85 NYX OCM2 ONECUT1 OPA3 OR10H3 OR2J2 OR2W1 OR7E24 P2RX3 PARP6 PBOV1 PCDH11X PCDH11Y PDC PDE6C PDHA2 PES1 PFDN1 PHLDB1 PICK1 PIN1 POFUT1 POLR2J2 PPBPP2
PPIP5K2 PPM1G PRDM5 PRPS1L1 PRR3 PRRG3 PSORS1C1 PVT1 QTGAL RAD51B RECQL RFC1 RHEB RND1 RNF17 RNF185 RNFT1 ROBO4 ROCK2 RPL18 RPL21 RPL27A RPL38 RPLP0 RPS19
RPS27 RPS3 RPS6KA6 RPS7 RPSA RPUSD2 RREB1 RUFY3 RUNX2 SEL1L SEPHS1 SERPINI2 SGF29 SH3YL1 SKIC3 SLC18A1 SLC26A1 SLC35B1 SLC39A1 SLC66A3 SLC67A2 SMO SNX5 SOX30 SPAM1
SRPK3 SRPRA ST8SIA3 STK16 SULT1C2 SUPT16H SYCP1 SYP TACR1 TAS2R13 TAS2R16 TASL TBC1D2B TBP TBXA2R TGFB1 THOP1 TLK2 TMBIM6 TMEM156 TMEM209 TMEM212 TMEM8B TNS4 TRAM2
TRMT13 TRPV5 TSBP1 TTTY2 UBA7 UBE3A UBE3C ULBP1 UPK1A URB2 USP8 USP9X VPS33A VPS45 WASHC5 XCR1 XPO4 ZBP1 ZFTRAF1 ZIC4 ZNF157 ZNF41 ZNF507 ZNF688 ZSCAN32
